Organism: Homo sapiens
Source: CM4AI KOLF21J CRISPRi Gene Perturbation Atlas, Harmonizome

Up-regulated genes (263):
RPL32 TRIM77 SAMD11 ZNF507 AOC1 PRDX6 SPEGNB NOX1 SCG2 NGB RFC1 CD8B2 ORM2 SMPD3 FGF7 RHOC BTN1A1 S100B ALDH3B2 CCN5 ITGAD C1orf162 COXFA4L2 CCNO ELP1
FASTKD1 LRRK2 CD3D LRRC32 CDH5 TSNAXIP1 FIMP1 ZPBP EPGN NME4 CCDC106 KSR2 LYVE1 SH2D6 LHX4 TTC21A FOXR1 UFC1 OAS2 OSM TSC22D1 PLAAT2 SERPINB8 SELPLG SYNE3
CAB39L PTCH1 PPP2CB ERAP2 PAICS EEF1A1 MATN3 CFHR3 RNF222 WFDC9 TMEM71 ASPDH CCDC27 TRIM75 TEKT2 OR52N5 C7orf57 PTPRJ ELL3 ZNF22 CA14 SUPV3L1 BBS5 SLCO1C1 PRB4
COL20A1 SPRR2A TTYH2 CLDN16 SLC6A4 FGF8 NF2 NKPD1 ZNF841 NPIPA3 QNG1 SALL3 CLCF1 CER1 IGBP1 TRAPPC6B RAB3IL1 DUOXA1 IARS1 HTR3C C1QTNF9B PADI1 SLC26A9 IFNL4 RPL34
SCN2B PBX1 DDI2 COXFA4 PIWIL1 CLEC9A FNDC9 MARCOL DNAAF8 SMCO1 RCN1 FAM81B DNAJB6 CYP4V2 RNF157 ACTR3 SUN3 DNAI7 RS1 CD34 RAC2 IGFL2 TNR CNTF KHDC3L
MRPL51 GATA4 RNASE12 TCEAL9 C1QL2 SLC6A17 ACVRL1 NR1H4 RNF5 C8orf89 PMFBP1 EML6 BAAT SPI1 SHCBP1 CTSS MRGPRX3 EDN2 CBLN3 PCDHB16 USP14 NICN1 PRSS37 SV2B PAG1
CHRM4 IP6K3 SMIM45 PPP1R3G MAGEB3 NPAS4 HECTD4 NOTUM MAEL DNAAF19 OR10G3 HUS1 SUB1 CYP2A6 PHF13 SERPINC1 CDCP2 TMCO2 PCDHGB3 PCDHB12 RAPGEF2 ISG20 MCF2L PTCHD1 PLA2G2A
GJB1 BTNL8 DDX21 MAP3K19 CEBPA MAGEB2 GABRA6 MFAP4 SIGLEC1 SIX3 GLYAT TMPRSS11F MOBP ITIH6 ATP13A1 ATP13A4 GBP3 TMPRSS6 LY96 TEKT1 ASB12 FCGR2A NKX2-4 PIK3C2G IGFL4
TIGD3 NLK ADAD2 FGFBP2 NR1I3 TNNI1 SPDEF TAS2R3 NLRP9 TCF23 CNTNAP4 CABP4 CXCR4 PRDM7 PRDM12 ATP6V1G2 LZIC CD79A B3GNT6 EDN3 OTUD6A SH2D2A TLX2 SF3B6 ASB11
NRROS CXorf49C CLDN5 FOLR1 NDP CIMIP7 FOXD1 SPATA25 AWAT1 RTP3 CHKA TLN1 OASL TLR9 KRT19 RDH8 QPRT PNPLA1 SRGN FAM180A KCND3 RAET1L VXN TARM1 C10orf67
PRR35 AMN CNBP ZIC4 HAS1 IZUMO3 CSF1R LRRC24 OR56B2 GLIPR2 ANGEL2 DNAJC22 TTR

Silenced gene: NMRK2
